# Rifapentine-75 mg/kg in Corn Oil-Rat-Kidney-1d

Organism: Rattus norvegicus
Source: Enrichr library DrugMatrix
Set type: genes differentially expressed in rat or human cells and tissues after a compound
Resource: https://ntp.niehs.nih.gov/drugmatrix/

Up-regulated or higher (337):
Ndufb7 Ttc1 Mmp14 Uap1l1 Rsl1d1 Suclg1 Diaph1 Psmc1 Nudt4 Nme3 Tmed9 Galm Prxl2b Tgoln2 Fbl Fxyd2 Arl2bp Rpl32 Atp5mf Calb1 Memo1 Vmp1 Mdh2 Psat1 Ethe1
Gbe1 Kdelr1 Manf Fam20c Camk2n1 Jagn1 Rps6 Slc22a18 Stt3b Pgcka1 Rpl10a Slc25a30 Pacc1 Atp6v1h Uqcrh Palm2akap2 Cstb Ugp2 Tmem11 Hdip1 Sephs1 Raly Fahd2a Akr1a1 Klk1b3
Tns1 Mrps23 Bdh2 Mrps33 Msrb2 Mterf4 Trak1 Psph Klf9 Spp2 Thnsl2 Ca2 Glyatl2 Slc4a4 Rida Wsb2 Hspa5 Lmbrd1 Retreg1 Timm10 Rbp1 Fth1 Dpp4 Atp5f1c Rps7-ps20
Fbp1 Plaat3 Retsat Sccpdh Ibsp Ccdc22 Tsc22d1 Rps20 Calm2 Cxcl12 Enpep Nr1h3 Hspe1 Inmt Pdk2 Sdf2l1 Psme4 Glrx3 Kmt2b Atg12 Jtb Grpel1 Etfb Nfe2l2 Pxmp4
Chdh Mrpl45 Auh Ndfip1 Ldhb Rpl6 Ovca2 Rad23b Ndufa3 UGT1A6 Mrps31 Hmgn1 Ipmk Sub1 Kdelr2 Rpl12 Nme2 Acp5 Churc1 Rbis RGD1565889 Pdcd6ip Cycs Pbld1 Galnt2
Decr1 Trappc6a C1h11orf58 Mrps14 Mrpl27 Selenow Afg1l Mrpl28 Ppcs Eif2s2 Mtarc2 Cd74 Ankrd13c Tmem150a Ndufb8 Echdc2 Acadl Ncbp1 Psmc4 Rps3a Psmc2 Aspa Mrps7 Eps8 Plpbp
Chchd3 Hmgb1 Pitpnb Qki Rab6a Naxe Cd63 Rpsa C18h18orf32 Dph3 Tmed2 Gdi2 Sparc Ran Pah Ccn2 Ndufs6 Psme1 Rpl21 Brox Smndc1 Ndufa5 Hsd11b2 Msrb1 Son
Cyb5a Cela1 Brk1 Secisbp2l Mrpl11 Ezr Rps11 Ivns1abp Rnf19a Gsta3 Hopx Cdc50a Llph-ps1 Cox7b Kmo Atp6ap2 Nsa2 Mob4 Psma6 Echdc1 Slc22a1 Wdr12 Immt Mrpl43 Gstp1
Ilk Amfr Psmd12 Rps17 Zfp354a Pfdn5 Cltrn Fkbp5 Pop5 Egf Chpt1 Wdfy1 Arpc1a Babam2 Cnn3 Bola1 Psma5 Os9 Tfrc Washc3 Tdrd7 Tpt1 Acta2 Chd1l Per1
PTHR1 Hpgd Rnaset2 Snrpel1 Dynll2 Acads G3bp2 Xylb Ptcd3 RGD1564906 Zfyve21 Hprt1 Tmbim6 Eef1b2 Sar1b Usf2 Nherf1 Arl6ip5 Gnpnat1 Gpx3 Bud31 Tceal8 Mgp Macroh2a1 Uqcrc2
Atp2b1 Samm50 Rpl35a Mrpl9 Prodh2 RGD1561181 Chchd4 Defb1 Plac8 Lyz2 Mrps35 Erlin1 Clta Txndc12 Dus1l Araf Ciao2a Fam120a Cmbl Urod Rpl29 Hif1a Ltap1 Comt Rpl10
Zbtb7a Atp5pb Eci3 Sephs2 Sod1 Dnaja2 Ivd Psme2 Pold4 Bpnt1 Ctsh Eif2s1 Fuca1 LOC690109 Ctsl Psma4 Sarnp Eef2 Gsta2 Rab5if Acaa2 Cand1 Nifk Crem Snrpb
Dgkg Dpp7 Itpa Pxmp2 Lamp1 Nop53 Krt7 Uqcc2 Tprkb Btf3 Atp6v1f Slc37a4 Lamtor2 Acat1 Use1 Rps10 Dnttip2 Tmem14c Akr7a3 Rps19 Selenoh Rbbp7 Stmn1 Emc3 Snx5
Atp5po Tmed7 Atp5mc1 Mrpl32 Rps8 Psmb4 Ndufb11 Nit2 Ndufa10l1 Cmtr1 Pdcd2 Tmem252

Down-regulated or lower (263):
Aadat, Abhd14b, Acadm, Acadvl, Acox1, Acsl4, Acy1, Acyp1, Adam15, Adora3, Agxt2, Alas2, Aldh6a1, Ankmy2, Ankrd13a, Anp32e, Anpep, Anxa5, Ap2m1, Arf4, Arid2, Atp1b1, Atp1b3, Atp5f1a, Atp5mc2,
Atp5mc3, Atp6v1a, Atp6v1c1, Baat, Banf1, Baz1b, Bkgd, Bmal1, Bri3, Bsg, Btbd1, Btbd2, C13h1orf115, C5h1orf210, Calm3, Canx, Ccdc47, Ccng1, Cdc42, Cdk1, Cisd1, Clcn1, Clcnka, Clp1, Cndp1,
Cnppd1, Col4a1, Copa, Cotl1, Cpeb4, Cryab, Cryz, Ctbp1, Ctdsp1, Cth, Ctnnal1, Cx3cl1, Cxxc5, Cyp4a8, Dapk1, Ddc, Ddx27, Dennd5a, Dio1, Dlat, Dram2, Dusp11, Dusp2, Dusp7, Efr3a,
Eif2b4, Eln, Emc10, Epcam, Eps8l2, Ermp1, Esd, Etnk1, Fat1, Fbln5, Fgf9, Flna, Fmo1, Folr1, Furin, G0s2, G6pc1, Gadd45a, Gal, Gars1, Gatm, Gc, Gclc, Ggh, Glmp,
Glod5, Glul, Gnb1, Gss, Gstt3, Guk1, H1f0, Haao, Hadh, Hand1, Hao2, Hbs1l, Hcfc1r1, Hmga2, Hnmt, Hnrnpm, Hoga1, Hpn, Iah1, Id3, Idh3g, Igfbp5, Ing4, Inhbe, Isyna1,
Itm2c, Kcna2, Kgd4, Khk, Kiaa1191, Kifc1, Pnp, Lamtor1, Larp4b, Ldha, Lgals3bp, Lig1, LOC685548, Lrp2, Lrpap1, Lsm10, Maf, Maf1, Mag, Mal2, Manba, Map4k3, Mavs, Mbd3, Mgat3,
Mgst1, Micos10, Mpc1, Mpnd, Mrps25, Mrps5, Nat8f3, Ndrg1, Ndufb10, Nedd4, Nipsnap1, Nit1, Nlgn2, Nomo1, Nptxr, Nr2f6, Nrep, Odc1, Oplah, Osgin1, P4hb, Pabir1, Pan3, Papss1, Pcbp1,
Pccb, Pdzk1ip1, Pecr, Pgam1, Pkig, Pld2, Pmvk, Pnrc1, Popdc2, Ppp1cc, Prc1, Prelid1, Prph, Prss8, Psma1, Ptgds, Ptpro, Pttg1ip, Pyroxd2, R3hcc1, Rab29, Rbpms2, Rhot1, Rmnd5a, Rnf10,
Rnf5, Rnpep, Rpl23, Rpl39, RT1-Da, Scrn2, Sdcbp, Sdhb, Selenop, Septin4, Serp1, Sert1, Sf3b2, Sft2d1, Shmt2, Slc16a1, Slc17a5, Slc22a2, Slc25a4, Slc27a2, Slc29a3, Slc3a1, Slc6a18, Smim14, Snw1,
Snx3, Sostdc1, Sox18, Spp1, Srsf5, Dst, Sumo3, Tacr1, Tagln2, Taldo1, Tarbp2, Tcp1, Tff3, Thada, Tjp1, Tmem147, Tmem50a, Tmlhe, Tollip, Tomm22, Tpm4, Tprg1l, Tram1, Tsen34, Tspan3,
Tuba1b, Tubb4b, Tubb5, Txn1, Txnip, Ube2z, Uso1, Usp5, Wdr83os, Wls, Xxylt1, Zeb1, Zfp36l1
